# Study qpcr primer used genes, PMC6960226 (Table1)

Organism: Homo sapiens
Source: Enrichr library Table Mining of CRISPR Studies
Set type: hits from tables of published CRISPR screens

Genes (14):
REV1, ISCA1, PLCG1, PRIMPOL, H2AX, LPL, UBE2T, PARPBP, MSMO1, JMJD6, TK1, FADS2, PIF1, CH25H

Study: PMC6960226
